rara_21299862_mcf7_lof_human__gds4065
Homo sapiens, Harmonizome dataset GEO Signatures of Differentially Expressed Genes for Transcription Factor Perturbations

Study: GDS4065
Link: http://www.ncbi.nlm.nih.gov/geo/query/acc.cgi?acc=GDS4065
Set type: transcription factor perturbation
Association: gene-transcription factor associations by differential expression of gene following perturbation of transcription factor
Measurement: gene expression by microarray

Increased expression (387):
SPATA31D1, GAFA3, SCGB1D2, MMP25, BTN3A2, KCNJ10, MIR137HG, SGIP1, PDILT, IRF4, KCNJ15, ABCA4, HLA-B, HLA-A, UGT2B4, ZNF24, PSMB8, VEZF1, LCK, TRAM1, CMTM3, LINC00485, JDP2, NAT8, SLC12A2,
LARGE-AS1, CLVS1, PRKAG2, CD34, HLA-G, ESR2, BACH2, WNT1, TMC5, BPIFB4, LASP1, SGK3, ARHGAP22-IT1, CHRM3, VENTX, LOC400622, NCR2, HLA-DPA1, MYBPH, OR2W1, LOC100507165, IL7R, OAS3, CYBRD1, MISFA,
DHRS3, VAV1, GPRC5B, RSAD2, CCL5, LYPD8, SYNPO2, KNL1, TNNT2, DNAJC4, KCNJ1, MAG, ANKUB1, TMEM135, CSH2, ZNF675, SLC17A6, GPR50, ROPN1, BCRP3, HLA-J, ALPK2, PARP12, PPM1K, CD300LG,
GVINP1, FZD5, LRATD1, ME2, NMB, CCL22, ZKSCAN5, RNF38, SNCAIP, HLA-C, LINC00683, PLSCR1, SP110, ST6GAL1, SELENOP, INPP4B, KCNQ5, FKBP3, PDCD4, PCDHGC5, SOS2, IFIT3, TRIM22, LINC00475, RBPMS,
KCNH3, BST2, IFI44, SLC5A7, SERPINA5, TCP11, TMEM213, KDM8, IFI35, BACE1, ABCC12, ERVH-6, NMI, CCDC85A, PAM, OSTCP1, HCP5, ZFP28, IFITM1, IFIT2, TLE3, PDE5A, MUCL3, IFI44L, CATSPERG,
FAM186A, H3C4, WIPI1, HSPB8, GBP3, BAZ2A, OSR1, MYH11, ADAMTS17, IFIT1, XAF1, REEP5, SELE, GALNT15, WIPI2, HMGA2, DENND3, DMAC2L, ZMAT3, TENM2, PCDHGA11, GSN, NAV3, TMEM9B, CTSS,
DNAJB12, OASL, MYADM, CHMP2B, UBE2J1, ZNF80, MED16, SULF1, TP53INP2, PCDHB17P, KCNIP1, NFX1, ABLIM1, CHIC1, ALX3, CLCN4, RAB27A, HNMT, RIN3, TIGD4, PRR5, LDLR, PLEKHA4, FLNA, JPH1,
ZZEF1, ADAT3, NFAM1, PDCD7, IFI6, LPAR1, CAMTA1, TRIM50, TAPT1, ANXA2, TUB, ADAM17, PIAS3, RCAN1, LILRB2, SNX22, LOC400958, TBC1D1, RERG, GBP2, TBCD, DLG2, LYN, DNHD1, MAPK15,
DGCR5, GHRHR, BTBD9, PHKA2, PAIP2, SFSWAP, H4C8, OR1Q1, RUNX2, MIR4500HG, MALL, APOL6, SEPTIN6, TSPAN3, CTBP2, CCNT2, RFX3, ZC3H12B, BTN3A3, PANX2, SLC2A5, LPAR5, LOC100132249, INPP5K, IGKV3-20,
TGM4, GPR85, IL4R, CDK5R2, L3MBTL4, RAPGEF3, FBXO36, MDK, RGS20, FUT2, COL11A1, C3P1, FLT1, ADAM5, LOC653602, NRP2, TMCC1, CEACAM5, TBX3, GPR132, TFE3, H2BC4, EML3, LSM14B, PMP22,
ERO1A, LOC284661, ATXN1, KCTD2, CLNS1A, HLA-F, IGF2BP3, FGF14, SV2B, MDM4, POU2F3, TNXB, PRG4, CYP1B1, GIMAP5, NAXD, MYO1G, CSF1R, SAMD9, MYH14, ESYT3, BMP6, BCAP29, IL6ST, EPHA4,
PTGER3, DIRAS3, H2BC6, CADM1, TWF1, CFL2, TRAFD1, PSAP, ZNF713, HERC6, CTSV, CLCN5, SHFL, RAB4B, ABCC10, TNK1, DUOX2, PTPN4, PIM1, LOC100134040, INSL3, RGS8, MUC20, SAMHD1, ARID1B,
FA2H, WDR27, ZFR2, PAK1, HLA-E, CMPK2, NME8, TASP1, FNDC3B, RPS12, TRIM16L, STK24, CCDC117, GUCY1B1, CSMD1, CEACAM6, LY6G6E, TMEM140, ZNF33B, ACTN1, AKAP12, RTP4, AIF1L, TAS2R8, ARHGDIA,
TUBA4B, NCSTN, GK3, HIP1R, PRRG4, LOC729970, RTKN2, CSHL1, IFITM3, GPRC5A, SPIRE1, PTPRA, LOC100506122, SMIM43, TES, RDH10, CNOT8, GALC, POLDIP3, CTBP1, SMARCA4, DAGLB, SDHAF2, PIK3R1, CALD1,
ZIC1, POM121, SASH1, L3MBTL1, HIPK2, LOC286161, GNG11, MYCN, CDKN1A, ESPNL, PTPN12, RUBCNL, GOLGA2P3Y, RFC1, KLHDC7B, TRAK1, ROBO2, STAT1, GRIA2, KRTAP1-3, CA4, TBC1D10C, LFNG, DCTN2, ELF4,
CCPG1, TTLL9, MYT1L, ADCY1, DAPP1, RASGRF1, ZCCHC10, GALNTL6, TLR10, ZNFX1, FRMD3, CPLX2

Decreased expression (453):
WASHC3, GAS2L1, SPTSSA, KIF2C, PRR11, RPL3, ATP23, ABCG2, FAN1, WNT16, LOC286052, PSIP1, FAM217B, TOM1L1, PAFAH1B1, GMPS, RARA, RRM2, PRDX6, SACK1D, NCS1, RFC3, KIF18B, HMGB3, ARHGEF26,
NCAPG2, ZZZ3, FCGR2B, FLI1, BEND5, LIG1, BUB3, NUDCD2, IMPDH2, ERC2, RPL7L1, CZIB, QSOX2, GSTO1, GFRA1, CACYBP, LTBP3, GMNN, YME1L1, SYCE1, ENOPH1, F2, AFG2B, CYCS, TAF9,
KIAA1549, RPRD1A, DESI2, PBK, MDH1, TIMM8B, KRABD4, G2E3, RMI1, SLC2A8, PLRG1, GCSHP5, VMO1, SEC62, TMEM165, ZNF830, AURKA, LOC100288911, GPSM2, HADH, MRPS6, ZNF620, INMT, MIF4GD, KIF20A,
CMC2, CENPM, ACO1, LOC100507670, TRMT10C, UGT1A1, ZNF589, MMD, RUMY1, PPP4R3B, USP1, TMEM14B, WDR20, SYNJ2BP, CDKN3, RNASEH2A, CCHCR1, CKLF, MT2A, TMEM106C, SUPT4H1, RMDN1, CDK1, TTC33, ZFAND5,
ITGB3BP, SLC25A19, ELP3, GXYLT1, HNRNPUL2, SRPRB, REXO2, MAP3K20, C1QBP, DTYMK, STARD3NL, FBXO45, RBM25, AAGAB, TMEM156, TUBA1B, DYRK3, EIF2D, PTTG1, TYR, NDUFAF4, WDR54, SUGT1, LGALS1, RALA,
CRYZ, STMN3, FIGNL1, BRIP1, IL11, PTBP1, NAA38, PDK3, VSTM4, RACK1, ENAM, DNAJC15, SFXN1, CXCR4, ZAN, SLC19A1, TMEM64, TFDP2, ENSA, NMU, USP28, PRC1, EMX1, DDX10, ATP5MJ,
DEGS1, TFF3, ZNF84, TMPO, ADAMTS12, SHISA3, EEF1AKMT2, USP7, GDI2, CTPS1, DYNLT2, BMAL2, SNRPG, HNRNPH3, IMMP1L, TMEM204, H2BC15, CADPS, PHF19, MMP12, GM2A, C12orf43, PYY2, NCAPG, PIP4K2A,
SLU7, C21orf58, LOC728392, TTL, ZWINT, TUFM, ATAD2, TSEN15, CDK4, CENPH, SGMS2, AGBL5, ATAD1, MPHOSPH9, EXOSC2, ZCWPW2, PHB2, WDR4, FMC1, ZC3H15, NDE1, NLN, ZNF331, PCNX4, MRPS25,
MRPL16, DPAGT1, FEM1B, ZFAT, UGT1A3, ATP12A, TRIP13, TMEM107, EMC8, KIF23, ELP6, KRR1, IER3, FBXW2, DDIAS, MLF1, LBR, FANCG, MAP2K7, SNX3, PPP2R5C, TAF4B, EFNA5, FAM209B, SLFN13,
FZD7, PARL, MICOS10, RP9P, OGFOD1, OGDHL, SSB, BARD1, HSF2BP, HCFC1R1, PPP1R3B, ARFGEF3, FRMD6, IARS2, VTI1B, UBE2T, PRKCB, SF3A3, DLEU2, SEL1L, ISCA1, UCK2, LILRA6, ZFYVE21, TBC1D31,
MTIF3, RAD51C, MRPL36, TEX15, PRDM4, ITGAE, FKTN, ZNF436, GMFB, SAC3D1, ZNF263, CEP57, TIPIN, CDADC1, OLFM3, ARMC8, NADK2, MMP16, BCL2L10, HTRA2, ZNF250, NAGA, GHRLOS, WDHD1, JADE1,
SPATS2, HERC4, ZNF75A, CCDC167, TMF1, PPP1CC, LINC00427, PTPN1, BRD8, LOC339298, NTAN1, CKMT1A, CFAP57, FUT6, F11R, AARS2, MALSU1, HSPA14, TRMU, OXSM, AZIN1, CCR2, CCP110, MRPL15, MED18,
RPL37, GINS2, HSPD1, CLDN6, C4orf17, COL12A1, COL25A1, TLCD3B, DPP4, MAT2B, TRIM5, PDE1C, HSD17B14, RGL2, SERPINA3, FCAR, CCDC181, OR2L2, SKAP2, EML2, CYB5R1, ECHDC2, ZNF827, PKIB, SUSD4,
LONRF3, DPYD, KIF5A, LOC285857, SCN2B, BTLA, ADGRE1, LPP, CASC15, DEFB4A, CD59, TSR3, NCOA1, DHCR24, UBE2D2, PNKD, PDCD6IP, C3, B2M, ERVW-1, CNPY3, IFT140, WDFY3, DELE1, MAP3K5,
OR51M1, PPP1R21, MED28, MAN1A1, TMED9, LOC100126784, CARD8-AS1, ACTR1A, HSPC081, PLAC4, MYOF, MEF2A, PVR, MIR22HG, RXRA, DCDC2, FRMD8, GALNT14, RNF170, NF2, H4C5, THBD, DOHH, CYLC1, CERS4,
RASGRP3, RBMS2, TOR4A, MX1, CBLB, IFI30, ZXDC, FLJ23519, CATSPER1, PGAP6, MYEOV, BCL2L14, MBD2, RALGPS1, PTGES, TPK1, SLC39A12, LIPG, SERPINB10, SNTB2, UBA6, WSB1, IRF1, ELN, KPNB1,
BBLN, SLC18B1, SECISBP2, IFIT5, SLC52A3, ACAP3, BUB1, OR10D1P, POU4F2, SH3RF1, RCOR2, INTS4, LOC100506675, LIPJ, CD44, IFI27, MITF, SAT1, TANC2, HBD, KCNIP3, SLC35F6, IDUA, SPTBN1, IRF2BPL,
PLXNC1, STK32A, MIDN, RPH3AL, TMEM40, DCAF5, LOC100996342, LILRA2, USP18, LINC01618, RDX, SIRPA, LIN7A, MAFB, CYAT1, DAAM1, HOXA2, CCDC144CP, SYTL4, UBE2L6, LINC00895, PDXDC1, ITGA9, SERPINA12, RIGI,
RTP1, UPF1, CASR
